Gene list: GSE129241 1 V 0 VALPROIC ACID HUMAN
Species: Homo sapiens
Database: Enrichr library RummaGEO DrugPerturbations 2025
Study: GSE129241
Set type: genes differentially expressed after treatment with a drug or compound
Resource: https://rummageo.com/

Up-regulated or higher (310):
PDZD2 AIPL1 ARHGAP4 OVOL3 SUSD3 FGF4 PRPH2 DHX58 NKX2-3 SLC44A3 AQP12B PDCD1 NPRL2 CREB3L3 C4orf50 SFRP1 NHLH1 PTRH2 BOLL HAND2 FA2H PKMYT1 STK10 CABP2 ENO3
PLA2G5 DBH GNGT2 TNNT2 FLACC1 TRPM8 SLC39A4 DUSP5 ARSF PCDHGB6 TEX19 TMDD1 GREB1L DOCK9 CCL26 KLHL4 S100A4 SLC22A31 FCN2 COMP SPDYC MUCL3 BHMT SFTPA2 CCDC63
HRNR SYN3 SALL1 CD74 BPIFB4 MYO18B RASL12 CATSPERG SCARA5 LAD1 GPSM3 LAMC2 LACTBL1 PPP1R17 DHRS2 TRIM75 SNX29 DNAJB8 MEDAG TDRKH SUSD6 EXOC1L NME8 MMACHC DUSP13A
AFAP1 SEMA3G CDHR1 MYO3B ENTPD8 FNDC1 SPEM2 NTN1 CD38 NPBWR2 L1TD1 HSD17B3 GUCA1ANB-GUCA1A LTK PLCD1 GARIN5B ABCC3 JAML PDHX CLEC4F SCX BPIFB3 PAX5 S100A5 IRAK3
PSTPIP1 MST1R CIMAP2 INKA2 C16orf86 ERICH3 SOAT2 NBPF4 RCN3 SLC4A11 TMEM119 CCBE1 GPR142 CHRNB4 NPEPL1 ADGRE2 MELTF DUOX1 TBXA2R KLHL40 CIMIP2A TNNI3 ACTL8 IL2RB GAA
SLC38A5 ESRRB PPL PLEKHG4 VWF GALP POU5F1 M1AP ANXA2 KCNK17 PKP1 MLXIPL ECSCR FEZF1 S100A3 TGFB1 SLC5A5 EFCAB8 SRRM4 NFAM1 PLA2G12B FOXE3 NPL TTC24 C11orf96
ZDHHC19 THEMIS2 VSTM1 LPA STX3 ZFP42 CHRNA3 NECAB3 DOCK6 HES3 ADAMTS14 CACNA1F KIF12 KCP GNG8 ANPEP CACNA1B ERBB3 ITGAM TLX2 CYP1A1 KLRG2 CDA CRACR2A CSH1
TIE1 VASH2 TBC1D2 SLC30A3 TCL1B FLT1 STAB1 NR6A1 ATP2A3 SSTR2 DLX3 KASH5 PADI2 TBXT HAPLN1 CCDC183 LGALS1 SLC6A18 NBPF6 LAPTM5 PLA2G2A CES1 GPAT2 PPIP5K1 PCTP
PKDCC NKX6-1 MICAL1 ELOVL3 LDB3 CD207 AQP3 CD79B ZNF395 GIPR FZR1 IGSF1 MUC3B STAC2 SPATA31A1 ZNF816-ZNF321P UGT3A1 MCEMP1 SH2D3C SSX4 EPOR EBF3 PHOX2B ZDHHC12 SPATA31C2
CCNJL COL16A1 SLC17A3 KCNH1 SLC1A7 OMP ITM2A HOXA9 SH2D1A PEAR1 GAB3 STBD1 SPATA31E1 TMEM92 NPR1 PARVB S100A1 SPMAP2L WIPI1 TRPV4 SPOCD1 IQCF6 CHST13 NKX2-6 AGBL1
LTF ZNF280A TMT1B PLEKHH1 GABRD PPP1R3C ALOX5AP SYNPO TOX4 MYOD1 CBY2 ACSM4 H1-0 CA4 LRRC15 CD52 CDH5 STOM OPALIN ACCS OR1R1 HS3ST6 ABI3 SCN4A P2RY2
FSTL4 LGALS7B BSPRY SH2B3 NDRG1 KRT33B CLDN6 OR12D2 HTR1D CFAP298-TCP10L UNC13A DMRTB1 SLC8B1 GLT6D1 RBBP8NL MVP SLC13A3 ADRA2B RGS8 P2RX1 ST18 SLCO6A1 PRLHR MICAL2 GIMAP7
ITPR3 NANOS2 LY6L SYT7 CLPSL2 HMCN2 COL20A1 GARIN1B ATP12A ADAMTS4

Down-regulated or lower (54):
FAM135B, ZNF501, KCNJ2, ZNF568, CXCL14, PTPRU, MEIS1, WNT7A, CBLN2, SPAG1, DHRS3, IFITM2, CFAP221, KIAA1549L, TMEM117, WNT4, SLC35F1, SPEF1, VSX2, STOML3, CD83, KLHL1, PDE11A, LINC02798, SLC16A14,
NCR1, NTRK2, BORCS7, MYOM2, PRKACG, TEKT1, TTLL9, HTRA1, TWIST1, IGFBP7, LRRC3B, ARX, ADCY2, GTF2IRD2B, C9orf57, BMPR1B, HECA, CD226, KRT86, SLC22A5, FOXJ1, A2M, RNF175, APIP, CAPSL,
SLC6A11, KCNK1, CFAP276, ACTG2
